Organism: Homo sapiens
Source: Harmonizome dataset Carcinogenome Chemical Perturbation Carcinogenicity Signatures
Set type: small molecule perturbation
Association: gene-small molecule perturbation associations by differential expression of gene following small molecule perturbation
Measurement: gene expression by L1000 assay

Increased expression (35):
CIAO3, NOTCH1, HERC6, LCN2, TIAM1, CSK, CHMP6, RPP38, BACE2, SNAP25, DENND2D, LYN, CBR3, MYLK, CCL2, P4HTM, MNAT1, EPHB2, INPP4B, GSTZ1, ABHD4, E2F2, CLPX, C2CD2, ST3GAL5,
GPATCH8, PRKCH, NUDT9, EVL, BAX, MLLT11, DDX42, MTHFD2, PAQR6, PAF1

Decreased expression (22):
- CCNB2 (cyclin B2)
- PPP2R3C (protein phosphatase 2 regulatory subunit B''gamma)
- LDHD (lactate dehydrogenase D)
- ZMIZ1 (zinc finger MIZ-type containing 1)
- MAPK13 (mitogen-activated protein kinase 13)
- DHRS7 (dehydrogenase/reductase 7)
- PSRC1 (proline and serine rich coiled-coil 1)
- PRPF4 (pre-mRNA splicing tri-snRNP complex factor PRPF4)
- HAT1 (histone acetyltransferase 1)
- CNDP2 (carnosine dipeptidase 2)
- WASHC4 (WASH complex subunit 4)
- TARBP1 (tRNA guanosine 2 -O-methyltransferase TARBP1)
- BLCAP (BLCAP apoptosis inducing factor)
- NR2F6 (nuclear receptor subfamily 2 group F member 6)
- CASP7 (caspase 7)
- SLC35F2 (solute carrier family 35 member F2)
- GNAS (GNAS complex locus)
- YME1L1 (YME1 like 1 ATPase)
- EXT1 (exostosin glycosyltransferase 1)
- IER3 (immediate early response 3)
- RPS6KA1 (ribosomal protein S6 kinase A1)
- EGF (epidermal growth factor)

Gene set: CRCGN012_HEPG2_24H:C13
4,4'-methylene-bis(2-methyl?aniline) 40.0 um perturbation at 24 h in HEPG2 (Carcinogenome)
